CRCGN014_HEPG2_24H:K08
Homo sapiens, Harmonizome dataset Carcinogenome Chemical Perturbation Carcinogenicity Signatures

4,4'-thiodianiline 40.0 um perturbation at 24 h in HEPG2 (Carcinogenome)

Set type: small molecule perturbation
Association: gene-small molecule perturbation associations by differential expression of gene following small molecule perturbation
Measurement: gene expression by L1000 assay

Increased expression (17):
P4HTM STIMATE ABCC5 CHMP6 MSRA INPP4B ATP11B HOXA10 CCDC85B LCN2 CRTAP NUDT9 JADE2 ADAM10 GPER1 CXCL2 SFTPB

Decreased expression (15):
NT5DC2, LDHD, CASP7, VAT1, ST6GALNAC2, ISOC1, ANKRD10, IARS2, PCNA, TLCD3A, EGF, ZNF586, SNX11, RALA, FABP5
